MGS1479 Murine skel muscle collagen induced arthritis v WT E-MTAB-1765
Mus musculus, Enrichr library SysMyo Muscle Gene Sets

Study: E-MTAB-1765
Set type: genes differentially expressed in disease samples or models against controls
Resource: http://sys-myo.rhcloud.com/

Up-regulated or higher (148):
1110002L01Rik, 9830004L10Rik, Abca1, Acta2, Acvr1b, Acvrl1, Afap1l1, Ak1, Alg10, Alg2, Angptl2, Apoe, Arrdc2, Arrdc3, Asl, Atosa, Atrx, Cadm1, Camk2b, Casq1, Ccl8, Cd74, Cemip2, Cenpt, Cfap36,
Chrne, Cnst, Cntln, Csf2rb2, Cyb5r1, D2hgdh, Dctn1, Ddt, Ddx39b, Deptor, Dap3, Ehmt1, Eif2b2, Emb, Entpd1, Fam216a, Fbh1, Fign, Foxo1, Fryl, Ggt5, Glb1l2, Glul, GM15440, Gpatch8,
Gpkow, Gramd1b, Grem2, Gstm1, Gxylt1, H19, H2-Aa, H2-Ab1, Hamp2, Hrc, Hs6st2, Hspb3, Ifitm10, Ift56, Igfbp3, Igsf3, Il1r2, Ky, Lgmn, Lrp11, Lrp2bp, Lrrc38, Lrrfip1, Lrtm1, Maged1,
Maged2, Malt1, Man2a2, Map4k3, Mknk1, Mlec, Mlxip, Mn1, Mxd4, Mybph, Myl9, Myo5c, Ndc1, Ndufb2, Ndufv3, Nedd4, Npy1r, Nudt14, Ogdh, Or51e2, Osbpl3, Pabpc1, Palld, Pcbd2, Pcgf3,
Pcnt, Per1, Phkg1, Pik3r1, Pak1, Plcd4, Plvap, Pnmt, Pqbp1, Preb, Prkag3, Prkcz, Rasgrp3, Rfx5, Rhbdl3, Rpa1, Rps6kb1, Rtl6, Sec23b, Serpina3n, Sgca, Sgk1, Sh3bp5l, Sh3rf2, Shmt1,
Slc10a7, Slc25a25, Slc37a4, Slc4a3, Sln, Smim1, Snd1, Stxbp4, Tbc1d4, Tirap, Tmem176a, Tmem176b, Tmtc1, Tnfaip2, Tnnt2, Trp53inp1, Trpv2, Ttyh2, Tubgcp6, Usp54, Vwf, Zfp46, Zmpste24
